# BRD-K67270926

Organism: Homo sapiens
Source: Harmonizome dataset LINCS L1000 CMAP Chemical Perturbation Consensus Signatures
Set type: small molecule perturbation
Association: gene-small molecule associations by differential expression of gene following small molecule perturbation
Measurement: gene expression by L1000 assay

Increased expression (180):
KDM5A, BCL10, BAMBI, NEU1, RNF34, BNIP3, NFIL3, ALDOC, RAP1GAP, STK17A, KLHL24, DNAJC6, ECHS1, CAT, DHCR24, SSR4, ERP44, IDH1, RSRP1, WIPI1, TMEM39A, TIPARP, TSEN34, SVEP1, IL1RAP,
PAPSS2, BNIP3L, PCMT1, CYTH1, CCNA2, CSF3, TSG101, TST, CARMIL1, DDIT4, PLSCR1, IDI1, PTGFR, ACSL1, NOSIP, SH3YL1, ICAM5, TPST1, PLEKHM1, DNAJC12, CSRNP2, ERG28, GABARAPL2, FXR2, URGCP,
CPT2, THAP9-AS1, TSC22D3, TNNC2, MSMO1, MAOA, CLU, IDS, CASP3, CKM, DDAH1, PTN, WDR47, CBLB, SLC33A1, VKORC1, MED8, GPD1L, ARHGEF3, KATNB1, FAM131A, ICAM4, ZSWIM8, SPINK1, SYK,
GTF2B, TERF2IP, ZDHHC3, SDF2, ACSL4, DCN, HDAC1, ST7, ASNS, HBP1, KIFAP3, SEC24A, PLLP, JMJD6, SYNJ1, P4HA2, NDUFA3, APLP1, MTHFD2, NENF, RALA, PPFIA3, CD79A, ARL8B, ZNHIT1,
TNNT1, ASAH1, ATOX1, CCDC28A, VPS8, DCAF11, MAP1LC3B, ACTN2, GOLPH3L, NSG2, ANXA7, DNAJB4, PTGER4, KCNE4, SERPINI1, CDK19, COQ8A, ZNF304, LIN37, CHRDL1, ASS1, CDK5, SLC25A4, MAST3, HSD17B7,
PLA2G15, EIF1B, PAQR3, FAXDC2, CCNG2, TSPAN13, HINFP, COX5B, PDGFRA, FADS3, IL6, FDFT1, IRF7, ABHD10, DNASE2, KLHDC10, ANAPC5, TBPL1, MOAP1, TNFSF13, ARPP21, TNFAIP3, ST6GALNAC5, YIPF3, PKIG,
DEPTOR, RAMP1, PTPRN, BCL6, RGL1, TBC1D15, FLRT2, SCGN, CCL21, SERF2, UBFD1, CXCL13, IP6K2, SACM1L, ZNF419, NRBF2, NANS, RRAGC, IFT20, OSR2, RAI2, HADHA, BACH2, FBXO21, SLC25A38,
DYRK3, AKIRIN1, MYL2, AIFM1, ZBTB11

Decreased expression (209):
PTPN12, RFX7, MYO10, VANGL1, RO60, MRPS14, DDR1, PDS5B, RNF138, SS18, USP34, ELK4, SLC29A1, IDE, ZMYND11, CLPX, ZNF43, ALG8, XRCC5, GIP, PTPN9, PLEKHA2, UBIAD1, MTMR2, TLK1,
WDR74, NUBP1, MAP3K1, BMPR1A, TSR1, YAP1, AGBL2, RIPPLY3, IGFBP4, SNRPD1, SRBD1, LY6G5C, ADAMTS6, TCERG1, POLI, RAD50, DYNC2I1, CDC42SE1, EMSY, SYDE1, METTL3, KPNB1, ASIC1, HTR7P1, ABCE1,
MAK, TCF12, PTPRJ, SMG7, NFIX, SERBP1, CCDC170, RIN3, SREK1, MTPAP, IPO9, ZC3H4, IFT88, LINC01963, SRP72, NOLC1, CAPRIN1, KNOP1, IPO5, IL12B, RRS1, UBE2E3, ZNF239, MTMR11, ZFP2,
CUL4A, SRSF3, KLRG1, PIAS2, PRC1, PLEKHS1, ATRX, PHACTR2, MELK, NOL6, METTL8, PPP3CA, DDX46, TRIM44, MPDZ, EML4, UCK2, MLLT11, ORC2, RAB30, NCOA2, CFAP74, FOXD1, ROCK2, KRT37,
LHCGR, LAG3, RBFA, OTUD7B, ENTR1, GNAT2, IFT81, CPLANE1, BMP4, GEMIN4, TDRD12, LRFN4, POLR1E, TMEM185B, PPP1R14B, SHLD2, SUPT16H, SLC20A2, DDX21, SRSF1, VPS35L, CERS2, ZNF219, SPDL1, ANGPTL7,
HBE1, MACROH2A2, PCNX1, NOL9, AVEN, CDK2AP1, NCR3, AFF3, ZNF750, ANP32A, TBKBP1, ZNF85, ARHGDIA, ROCK1, ME2, NNT, ARHGEF17, KRI1, ELAVL1, JADE2, BCL2L10, NUFIP1, PAXIP1, CAB39L, TET3,
ZBBX, PTMA, EFS, LRRC37A4P, SEC14L2, NACA, DPY19L2P2, MGAM, NPM1, RABEP1, CHRNB3, CREBZF, FAT1, MMACHC, MDM4, CAAP1, LOC100130331, NREP, ZNF33B, JHY, SMAD4, DDX31, EHMT1, HNRNPU, IFNA10,
MRGBP, MCM3AP-AS1, ARL4C, RPS6KA4, GRAMD1B, C2CD3, ZNF93, SLC25A15, RDX, SRSF7, ZNF692, GSAP, TUBGCP3, ELAC1, ANXA1, NAT10, LARP1, PUS7, SH2D4A, TFAP4, CA9, SULT1E1, PHC1, PIGO, EDAR,
NPAS3, WDR55, ZNF236, RTN4, SDR39U1, EXOC5, QTGAL, EEF2KMT, HNRNPUL1
